Organism: Homo sapiens
Source: CM4AI KOLF21J CRISPRi Gene Perturbation Atlas, Harmonizome

Up-regulated genes (191):
H2BC4, GABRA4, CDKN2B, AKR7A3, MFAP5, MPZL2, CFAP61, ZDHHC4, TRIM17, YIPF7, EBF2, COL17A1, EPX, TEX12, ADGRE3, RGMA, IL6, MEIS2, PITX3, SPMAP2L, B4GALNT1, SMIM12, MUSK, S100A5, ENKUR,
P2RX3, HMGCS2, SIRPG, MYO7A, MAP7D1, ELOVL3, IL1B, KCNS3, SLC26A1, FOSB, NAA11, CHD5, GBX2, LOC114841035, OR13G1, NOX1, GNPAT, COL19A1, SQOR, GRIN3A, ICAM2, ATAD2, LY6K, GIPC3, ADAM18,
TAF9B, TEX50, SPDEF, ASCL2, GPR22, PRSS54, CATIP, TSPAN19, GINS1, NLRP1, TCP11X2, COG2, PRTN3, SLC40A1, MGP, MAP1LC3A, C2orf78, GOLGA8H, NRG3, PLXNA4, CAPZB, MYL10, DMWD, CALHM4, GJB5,
FAM90A11, CREB3L3, VPS13D, OR2L2, TMEM121, FRG2C, PHOX2A, ZDHHC11B, LAMP2, FOXD1, HTR3E, SPMIP1, PCDHGA11, TMEM217, PRSS38, SLCO2B1, TMEM63B, FOXN2, GPR62, C1orf105, KL, CCNE2, CFAP184, IFIT1B, PPP3CA,
NSG2, CD69, NCKAP1L, TECRL, NANOS2, NPIPB8, FBXO40, FAM163A, BTBD19, CD79A, INSM1, CHRNA3, PCDHGA1, SLC22A25, ARHGAP15, TIMCC, TCF21, AQP7, NR1H4, LCN1, OPTC, ITGAL, TLDC2, SNTN, HSD17B13,
SLC16A6, ESR1, APOL1, LST1, NOTCH2NLR, SLC38A1, ALG14, TCAP, RPL10A, DMP1, TEKT5, TPSD1, NR0B1, IGFL3, PLA2G15, TTLL8, TGIF2, ZIC2, CER1, SLC5A8, GRAP, PRDM2, ULBP1, NTRK2, TMEM235,
NPY2R, CEP135, SLC9A2, MCM7, SPATA25, GP1BA, RGL4, ITIH4, CTRL, NDST4, TMEM117, ZNF132, IL31RA, MAGOHB, KPNB1, GPRASP1, SLC2A5, EBI3, PTP4A1, FZD6, THSD1, ZNF703, MYOM3, ZNF80, SLC36A3,
DUSP29, MLC1, RAB6B, IRF8, SYCP3, TNFAIP3, CLEC4C, ANO3, PGAP2, PRSS55, SSTR3, CRB1, CAMP, ADIRF, KIAA2012, CCDC59

Silenced gene: WDR54
